Organism: Homo sapiens
Source: Harmonizome dataset CM4AI KOLF21J CRISPRi Gene Perturbation Atlas
Set type: gene perturbation
Association: gene-gene perturbation associations by differential expression of gene A following perturbation of gene B
Measurement: gene expression by RNA-seq

Increased expression (279):
P2RY11, NLRC3, EHBP1L1, ERICH5, DDTL, PYGO1, BTBD6, FKBP2, DLL1, ADRA1D, RGS20, CDKL2, C16orf86, UPP2, COL4A3, RILP, CNR1, ZFP37, DLGAP5, PEX39, MUC6, DEGS2, GFRA1, HTT, PON3,
OSGIN1, TSSK6, PCDHB6, HCRTR1, PPBP, MYO7A, RPL41, SUCLA2, STKLD1, ABCC3, ADGRE3, FAM24B, HMGCLL1, BSND, CYP2A13, RBM11, PDZD9, VSTM2A, B3GALT4, SPNS2, BMP2, KCNE1, FAM229A, LRRC66, LRRC61,
STOML1, BRF2, RNF39, RTP4, ABCA4, BHLHE40, GFI1, SERF1B, SHC2, DCDC1, OR2J3, RCSD1, KCNJ2, TRIL, FAM156A, OLFM3, SFXN3, PNCK, FLI1, MID2, CFAP53, AKAP6, NPIPA6, TEPSIN, TRMO,
GGTA1, IRAG2, ZNF524, CLDN14, HBG2, SPCS1, AHNAK2, PLCZ1, SYT15B, MUSTN1, TEDC1, MARCHF5, LOC124904542, H3C6, SMIM35, ACP7, IQCN, TEX55, TMEM121B, CFAP141, CFAP119, INKA1, H2BC21, SMIM36, ABCC11,
RASD2, SMTNL2, S1PR1, ULBP3, AMHR2, KCNG2, PEX12, AGT, BBS5, MAGEB3, PCDHB10, BRCC3, ACTL8, ACTRT1, CDK9, BHLHA9, REP15, UBE2QL1, LRRN4CL, MYO18B, COX8A, SHC4, PABPC1L2B, PPP1CC, RGS22,
OR2L2, C1QL3, MIA, ANGPT4, MT1G, TFAP2E, CCDC159, LRRC43, HHAT, SLC13A5, OXGR1, ADGRA2, AQP4, CRYBB3, CXCR4, KLF1, ZNF540, FOXP2, ECE2, POTEJ, ACTR3C, RGN, PRAM1, TMIGD2, FAM47E,
C3orf49, NRN1L, PRSS50, CMTM2, HS3ST6, KLF5, SPINK9, PRPH2, B9D2, ADGRD2, TCAP, CYP2D6, ADAP1, RDM1, MAGEL2, PDE11A, ADRA2A, SRD5A1, GDPD3, GDPD5, YWHAQ, NPHS1, CBX8, PCDHGA5, SPATA45,
IL11, ZCCHC12, P2RX3, ARHGEF37, SPEF2, PLCL1, ACSBG2, C22orf15, CHRM2, CDAN1, SPTLC3, RNASE2, TLN1, HLA-DMA, C17orf100, TMPRSS13, PM20D1, IL23R, HRG, FRMPD2, TNMD, ADAM21, IRX1, CPTP, OXER1,
FLNC, TAS2R46, TRAM1L1, ACRBP, LAT2, SPAG6, TMEM86A, CFAP54, KCNJ13, CYP2C19, FGF16, OR2H2, SNTN, REEP6, LHX6, SEC31B, ANKRD44, SURF4, GBA2, PSMB1, STXBP6, TDRP, SPATA2, ZNF219, SNRPD3,
PODXL2, CCZ1B, RYR2, ADD2, CKMT1A, FANCI, RNF187, CD74, JUP, TMEM183A, ITFG1, ZNF470, SENP1, DRAXIN, TCAIM, TCF15, G6PD, NBPF26, OPRD1, KIFC2, TIRAP, DNAH7, SLC35C1, INSC, HNF4G,
EDIL3, KANSL1L, SNX3, INF2, RPS15, BLOC1S6, ABCE1, ACOT11, ALOX5, NDUFB11, CRACD, TAOK2, MTX3, VWC2, RUNDC3A, ABLIM3, IL20RA, BET1, RPL22, CR2, GOT1, COL8A2, GAL3ST4, POMC, SPCS2,
SLC2A1, PPP1R14A, ANAPC7, BCAP31

Decreased expression (165):
LGALS8, CAPN5, NFS1, EDNRA, LMF1, LRRC8C, ARHGAP6, WDR49, PLXNC1, TROAP, FRMD8, PHPT1, TOR1B, ERMP1, ANKRD36C, USH2A, TRAPPC13, TRIM36, ZNF852, HMGN5, CDKN1C, SMCR8, EFHC2, RAB14, ATG9A,
SCMH1, ARPIN, MNT, LETMD1, ZNF559, EFNA5, CD59, SERGEF, KIF3C, PPIC, SELENOM, PSMD12, MIGA2, AOPEP, CCDC192, PDIK1L, LRRC7, HILPDA, MAP1LC3A, IQANK1, CTH, FOS, DST, TMSB15B, OSGEP,
SLC35H1, MBNL3, ZDHHC11, LOC124904942, KBTBD3, FSIP2, LINC02762, HEMK2, PLK3, OSGIN2, MVK, CORO7, TMC8, ZNF446, PER2, ZNF287, FMO4, STX19, RBM34, RAB9B, BAALC, KDM6B, TGFB3, ZNF181, GUCY1B1,
SPR, ATAD3C, TMEM74B, RAB3A, EPCAM, LRRK1, SCARF2, IL18, SLITRK4, RASGRP4, CPA2, MCAM, LIMCH1, PCP4, ZFP69B, PCDHGB6, CCDC157, STRA6, USP18, LYPD3, OPN1SW, SHANK3, SLIT1, ICAM1, WDR24,
IL17D, LAMB2, NPTXR, WIF1, INMT, PXDNL, KDM1B, OPHN1, NET1, CTNNBIP1, MPZL3, NAGPA, ITGB8, ECSCR, LAMC2, WDTC1, GLT8D2, IL13RA1, NAT1, CALCR, ZMAT1, C2orf92, PDLIM3, PNKD, CELSR3,
DGAT2, MYRFL, MXD1, PRNP, PLAGL1, ASL, AGMO, SYT2, IGSF5, GDPD2, PPP1R3E, GORASP2, MCOLN1, MYORG, GJC3, ZNF691, FOXO3B, ZNF408, SULT1C4, MBNL2, ZNF501, ADHFE1, TTBK2, SCO2, FUZ,
HYAL3, IFITM1, NME5, MROH7, MAF, CDK5, TGFB2, SLC10A3, FITM2, TGIF2, ZNF273, SLC30A8, THY1, MRNIP, ABHD3

Gene set: EML2
echinoderm microtubule associated protein like 2.  (NCBI Entrez Gene Database, 24139)
